LJP008 PC3 24H-JW55-10
Homo sapiens, Enrichr library LINCS L1000 Chem Pert

Set type: genes differentially expressed after treatment with a drug or compound
Resource: https://clue.io/

Up-regulated or higher (31):
- AGR2 (anterior gradient 2, protein disulphide isomerase family member)
- AKR1C1 (aldo-keto reductase family 1 member C1)
- DMBT1 (deleted in malignant brain tumors 1)
- EGR2 (early growth response 2)
- FXYD3 (FXYD domain containing ion transport regulator 3)
- GAS2L1 (growth arrest specific 2 like 1)
- GATA3 (GATA binding protein 3)
- GRN (granulin precursor)
- HEY1 (hes related family bHLH transcription factor with YRPW motif 1)
- HLA-F (major histocompatibility complex, class I, F)
- ID1 (inhibitor of DNA binding 1)
- IL7R (interleukin 7 receptor)
- INHBA (inhibin subunit beta A)
- KLF4 (KLF transcription factor 4)
- KLF6 (KLF transcription factor 6)
- KRT18 (keratin 18)
- LSR (lipolysis stimulated lipoprotein receptor)
- LTF (lactotransferrin)
- MLF1 (myeloid leukemia factor 1)
- PIP (prolactin induced protein)
- PSD3 (pleckstrin and Sec7 domain containing 3)
- RAB13 (RAB13, member RAS oncogene family)
- RBKS (ribokinase)
- RGCC (regulator of cell cycle)
- SDC4 (syndecan 4)
- SLC20A1 (solute carrier family 20 member 1)
- SLC6A8 (solute carrier family 6 member 8)
- TDO2 (tryptophan 2,3-dioxygenase)
- TMSB15A (thymosin beta 15A)
- VDR (vitamin D receptor)
- VEGFA (vascular endothelial growth factor A)

Down-regulated or lower (20):
NIBAN1, MGLL, SRGN, VSNL1, CXCL12, CEP57, NEFM, NMI, GATM, CEMIP, FLRT2, NAMPT, LCN2, SMARCC1, PCP4, S100A7, KLK7, SNAP25, AKR1B10, KLK10
